Set: H3K27 Acetylation Enhancer Activity GSE141525 1
Species: Mus musculus
Database: Enrichr library RNAseq Automatic GEO Signatures Mouse
Study: GSE141525
Set type: genes differentially expressed between conditions of a GEO RNA-seq study

Up-regulated or higher (250):
Pold2 Dppa3 Rab5c Cisd3 Gaa Myof Mageb16 Top2a Atmin Ticrr Rab1a Ube2o Nherf1 Pipox Tfpi Aldoc Kat7 Psmd3 Gemin5 Fmr1nb Jam2 Ftsj3 Dynll2 Hspa4 Psmd12
Brca1 Atp5pd Pmel Ak4 Tada2a Grb2 Tex2 Fabp3 Castor1 Lefty2 Mybbp1a Ralbp1 Eif2s2 Hint1 Ngfr Ddx56 Mink1 Rtn4 Ccdc117 Hmmr Tcea3 Sfi1 Ezh1 Morc1 Nbr1
Usp32 Acsf2 Kif3a Actr2 Appbp2 Notum Eif4a1 Adgre5 Nefh Prrc1 Vps54 Aim2 Rnf213 Acadm Suz12 Pip4k2b Sqstm1 Nipsnap1 Rangrf Cbx1 Larp1 G3bp1 Parp14 Wdtc1 Coil
Nup85 Aff4 Baz2a Foxn4 C1qbp Klf2 Scpep1 Rad50 Tmem64 Nfe2l1 Pes1 Poldip2 Prpsap2 Krt17 Npm1 Arl14epl Zfp42 Txnip Eif4enif1 Pecam1 Tsr1 Dus1l Smtnl2 Zfp997 Bltp2
Mtmr3 Gpx2 Tex14 Itgb7 Gtsf1l Cep68 Abr Hap1 Dclk2 Fam167a Muc17 Lap3 Nrp2 Aatf Liph Atp1b2 Zfp992 mt-Atp6 Prdm14 Cluh Atp5mc1 Utp6 Slc15a1 Tmem97 Zfp652
Zfp459 Trim25 Epop Spn Xylt2 Rpl23 Rpl26 Senp3 Fam25a Rpl19 Manba Canx Skp1 Tlk2 Setx Mreg Ldhb Zcchc10 Chmp4c Ywhae Rars1 Mt2 Vdac1 Hormad2 Arhgap30
Elac2 Trim13 Ddx42 Mettl16 Prpf8 Jup Zrsr2-ps1 Krt42 Sun1 Polr2a Slu7 Lcor Ubald2 Fignl1 Dis3l Hsd17b14 Tex19.1 Gldc Map7 Sfmbt2 Stac2 Stk10 Asns Xaf1 Rffl
Lrrc59 Srp68 Clint1 Slc23a2 Calcoco2 Zfp998 Nsf Dnajc6 Cpt1a Map1a Inpp5d Pfas Tubb3 Ceacam1 Plac8 Eftud2 Septin1 Rpa1 Smyd4 Nhp2 Phb1 Ints2 Triml2 Cdc6 Tns3
Lama1 Slc25a12 Gab1 Zfp710 Hmox1 Rigi Snf8 Cct4 B4galnt3 Ankfy1 Mthfd2 Atf4 Nmt1 Cdyl2 Pfkp Mtnap1 Llgl2 Pkp2 Mt1 Gstp2 Bcas1 Cdk5rap3 Six4 Cops3 Fetub
Eif4a3 Med1 Tnip1 Zbtb32 Mindy1 Crlf3 Ogdh Acly Nphs1 Gls2 Ddc Prdm1 Dnajc7 Lgals9 Gjb3 Capn1 Zfyve1 Six1 Xbp1 Irgm1 P4hb Akap1 Esrrb Pik3cb Shmt1

Down-regulated or lower (250):
Aass, AC132444.6, AC152063.15, Acadl, Acsl4, Adamts15, Adgra3, Adgrl2, Adk, Ajuba, Akap9, Alyreffm13, Alyreffm14, Alyreffm15, Alyreffm16, Alyreffm17, Amotl2, Ank2, Ap1s3, Apela, App, Arid2, Arl4a, Arl4c, Armcx4,
Atxn7l3b, B3gnt5, Bcam, Bcar1, Bgn, Ca2, Ca4, Cachd1, Cacna2d1, Cacng7, Calcr, Cask, Ccdc194, Ccnd1, Cd24a, Cd59b, Cdh10, Cdk6, Clca4a, Cldn6, Clic1, Cnn3, Colec12, Ctsl, Cxadr,
Cyp2b23, Cyria, Ddr1, Dnmt3b, Dock11, Dock7, Dstn, Dtx4, Dusp6, Efnb2, Eif1ad3, Eif1ad6, Eif1ad7, Eif4g3, Emb, Eno1, Eno1b, Enpp2, Epha1, Epha2, Erap1, Etv1, F2r, F2rl1, Fabp5,
Fbln2, Fgf13, Fgf15, Fgf5, Flna, Flrt2, Fmnl2, Fndc3c1, Frmd4b, Fst, Fstl1, Fxyd6, Gadd45a, Galnt3, Gap43, Gatm, Gbp2, Gja1, Gli3, Gm10182, Gm13394, Gm17131, Gm17132, GM21293, GM21962,
Gm3052, Gm42669, Gm42927, Gm43540, Gm45038, Gm6166, Gm8113, Gnai1, Gnas, Gng3, Gpc1, Grb10, Grk1, Gtf2i, Gulp1, Has2, Hck, Hdgfl3, Hecw2, Hivep2, Hspg2, Hunk, Id2, Igdcc4, Igf2bp3,
Igfbp3, Ilk, Inppl1, Irs2, Itgb5, Jph1, Kcnj3, Kcnk1, Khdrbs1, Kif1a, Klf6, Klhdc2, Kras, L3mbtl3, Lmo4, Lox, Lpar4, Lpar6, Lrp2, Lrrc8c, Man2a1, Mapk4, Marcks, Mfap3l, Midn,
Mme, Mmp25, Mpdz, Mtcl1, Myadm, Ndn, Nes, Nhs, Nopchap1, Nsd2, Nt5e, Or51ab3, Pbx1, Pcdh1, Pde5a, Pdlim7, Pim1, Pim2, Pkdcc, Plch1, Plekha1, Plxdc2, Pmaip1, Pou3f1, Pphln1,
Ppp4r4, Prex2, Prom1, Pros1, Prps2, Prtg, Ptch1, Ptpn14, Ptprk, Pxdn, Rap2b, Rbms1, Rbpms2, Rcbtb2, Rhobtb3, Ror1, RP24-351P7.8, Rps2-ps13, Sall2, Sema3c, Sema3e, Sema6a, Serinc5, Serpine2, Setd7,
Sp5, Shc1, Slc16a2, Slc27a2, Slc35f1, Slc39a8, Slc7a7, Smo, Soat1, Sox11, Sox4, Spats2l, Spink1, Spred1, Spred3, Spry2, Spta1, Ssbp3, St6gal2, Stag2, Stk39, Stx3, Sulf1, T, Tcf12,
Tcte2, Tead2, Tead3, Tenm3, Tmem47, Tmem72, Top2b, Tpm1, Tpm4, Trim44, Trim67, Trio, Tspan7, Tubb6, Ubqln2, Vcan, Vwa5a, Zfp608, Zfp946, Zscan4a, Zscan4c, Zscan4d, Zscan4e, Zscan4f, Zyx
